# CPC008 A375 24H-vu0410183-2-10.0

Organism: Homo sapiens
Source: Enrichr library LINCS L1000 Chem Pert
Set type: genes differentially expressed after treatment with a drug or compound
Resource: https://clue.io/

Up-regulated or higher (170):
AASS, ABCA4, ABCA5, ABHD2, ACVR1, ADCY2, ADCYAP1, AGO2, AKT1, ALG12, ANK2, ANKRA2, ANXA4, AP2S1, APEH, APOE, APOO, ARHGAP19, ARHGAP22, ARSD, ATP11A, ATP2C1, ATP5F1D, AURKA, BBX,
BCR, BIRC2, BRD3OS, BTBD3, BTF3P11, BZW1, C11orf71, CACNA1G, CAP2, CASP6, CBLL1, CCDC144A, CCDC59, CCDC81, CCDC91, CCKAR, CCKBR, CCL25, CCND1, CD8B, CDC42EP1, CDC45, CDKN2D, CEP170, CEP57,
CEP68, CEP85, CFH, CKB, CLCNKB, CLU, COCH, COIL, COL1A1, COL4A3, COLGALT2, COPS7A, COX5A, CPD, CRBN, CREB1, CREBL2, CTRB2, CYP2R1, CYP4A11, DAP, DCAF11, DDX31, DHX9, DICER1,
DLGAP2, DPM2, ECH1, EGR1, EIF4ENIF1, ELAC2, ENTPD4, EPOR, EZH2, FAIM, FBXL12, FLJ42627, FOXC2, FOXRED2, GABRA3, GAPDH, GET1, GHR, GNL3L, GPC4, GPR22, GRID2, GRN, GTF2H3, GUCY1B1,
HEMK1, HNF4G, HOMER2, IFI44L, INF2, ING1, ITGA2B, ITGBL1, JMJD7, JPT2, KAT7, KCNJ12, KCNN1, KHDRBS3, KIF5B, LDAH, LOC644450, LOX, MOCS2, MPC2, MSX1, NAP1L1, NKAPD1, NPC1, NPHP4,
NR0B1, NR0B2, NR1H2, NRG1, OGFOD1, OLFML2B, PAGR1, PATJ, PAX4, PDE6G, PKP3, PLCE1, PLS1, PNLIPRP2, POU3F2, PRCP, PRY, PSMA7, PTK2B, PTPRF, PWP1, PYY, REEP5, REG1CP, RHOV,
SIRT3, SLC25A4, SLC27A3, SPAG7, STIMATE, SYDE1, TCERG1, TGFB2, TLCD3A, UBE2C, UBQLN2, UTP14A, VWA7, XRCC4, ZC3H7B, ZSWIM1, ZWILCH, ZWINT, ZXDB, ZXDC

Down-regulated or lower (103):
FUT6, EBP, GABPB1, FGFR2, APC, DLK2, STAT5B, ATF7IP, ITGB1BP2, DDR2, DPY19L2P2, HROB, AP4S1, TFDP1, CAPNS1, GTF2A1, KNOP1, EVA1B, ELMO1, PIN1, NRXN2, NPRL3, ASF1B, ASB1, EGFR,
IRF1, PLK1, CHRNA4, CDC14B, DNPH1, CASKIN2, DAXX, CR2, FRS3, BCLAF1, RPL18, COL4A6, FKBP4, FAM184A, TOR1A, CANX, CRB1, CACNA1A, HACD3, RPL23AP7, CDK10, CACNA1I, CEP57, C2CD2, ARHGEF40,
ALPG, SESN1, PSMG1, RPAP1, NFIL3, APAF1, TNFRSF4, CDK16, H2AC8, ZMYM2, OXCT1, NPRL2, OGFOD2, CHL1, PLXNA1, GABRR2, TIMM17B, ECEL1, CD69, CEACAM5, PIGB, ATP9A, SOCS2, PSMB10, IGSF3,
POU4F3, LINC01565, PLXNC1, HOXA6, ARL1, NTRK2, DEGS1, PEBP1, CLOCK, PTPN1, BAHCC1, NUMA1, ATP6V1D, BAD, BRIX1, GFI1B, SOX11, H2BC8, BOP1, TOP2A, FCAR, LSR, HPCAL4, CDH18, DLD,
CAPRIN1, TJP1, COPB2
